Set: Birabresib
Species: Homo sapiens
Database: Harmonizome dataset DeepCoverMOA Drug Mechanisms of Action
Link: https://pubchem.ncbi.nlm.nih.gov/compound/9936746
Set type: drug perturbation
Association: gene-small molecule associations by differential expression of gene following small molecule perturbation
Measurement: protein expression by mass spectrometry

High expression (99):
- DHRS2 (dehydrogenase/reductase 2)
- MAP2 (microtubule associated protein 2)
- NCKAP5L (NCK associated protein 5 like)
- PNPLA2 (patatin like domain 2, triacylglycerol lipase)
- EPPK1 (epiplakin 1)
- MT2A (metallothionein 2A)
- FTL (ferritin light chain)
- SERPINI1 (serpin family I member 1)
- ABHD2 (abhydrolase domain containing 2, acylglycerol lipase)
- SLFN5 (schlafen family member 5)
- PCGF3 (polycomb group ring finger 3)
- CLU (clusterin)
- TST (thiosulfate sulfurtransferase)
- KIAA0513 (KIAA0513)
- CDKN1A (cyclin dependent kinase inhibitor 1A)
- TPPP (tubulin polymerization promoting protein)
- ZCCHC24 (zinc finger CCHC-type containing 24)
- FYN (FYN proto-oncogene, Src family tyrosine kinase)
- PEG10 (paternally expressed 10)
- EFNB2 (ephrin B2)
- CDKN1B (cyclin dependent kinase inhibitor 1B)
- DCXR (dicarbonyl and L-xylulose reductase)
- SLC9A1 (solute carrier family 9 member A1)
- DGAT1 (diacylglycerol O-acyltransferase 1)
- SGSH (N-sulfoglucosamine sulfohydrolase)
- NEU1 (neuraminidase 1)
- MFGE8 (milk fat globule EGF and factor V/VIII domain containing)
- HEXIM1 (HEXIM P-TEFb complex subunit 1)
- STK17A (serine/threonine kinase 17a)
- UNC5B (unc-5 netrin receptor B)
- ABCB1 (ATP binding cassette subfamily B member 1)
- ARG2 (arginase 2)
- SRXN1 (sulfiredoxin 1)
- PLOD2 (procollagen-lysine,2-oxoglutarate 5-dioxygenase 2)
- L1CAM (L1 cell adhesion molecule)
- ADI1 (acireductone dioxygenase 1)
- ZER1 (zyg-11 related cell cycle regulator)
- PLD1 (phospholipase D1)
- ZNF503 (zinc finger protein 503)
- H1-0 (H1.0 linker histone)
- ZFYVE1 (zinc finger FYVE-type containing 1)
- FAM234A (family with sequence similarity 234 member A)
- ARVCF (ARVCF delta catenin family member)
- ORMDL1 (ORMDL sphingolipid biosynthesis regulator 1)
- ASNS (asparagine synthetase (glutamine-hydrolyzing))
- CA8 (carbonic anhydrase 8 (inactive))
- ZFP36 (ZFP36 zinc finger CCCH-type)
- PLD3 (phospholipase D family member 3)
- ADCK5 (aarF domain containing kinase 5)
- FBXL6 (F-box and leucine rich repeat protein 6)
- ZYG11B (zyg-11 family member B, cell cycle regulator)
- DGKQ (diacylglycerol kinase theta)
- IRX4 (iroquois homeobox 4)
- CAPN5 (calpain 5)
- TAOK3 (TAO kinase 3)
- THEMIS2 (thymocyte selection associated family member 2)
- SDCBP (syndecan binding protein)
- ULK1 (unc-51 like autophagy activating kinase 1)
- YIF1B (Yip1 interacting factor homolog B, membrane trafficking protein)
- RYBP (RING1 and YY1 binding protein)
- MTRES1 (mitochondrial transcription rescue factor 1)
- RETSAT (retinol saturase)
- SARAF (store-operated calcium entry associated regulatory factor)
- ZNF654 (zinc finger protein 654)
- H1-10 (H1.10 linker histone)
- OGDH (oxoglutarate dehydrogenase)
- GBA2 (glucosylceramidase beta 2)
- LOXL2 (lysyl oxidase like 2)
- DLGAP4 (DLG associated protein 4)
- WDR47 (WD repeat domain 47)
- TUBB4A (tubulin beta 4A class IVa)
- ESPN (espin)
- CASTOR2 (cytosolic arginine sensor for mTORC1 subunit 2)
- TM7SF2 (transmembrane 7 superfamily member 2)
- ANGPTL4 (angiopoietin like 4)
- SESN1 (sestrin 1)
- MARCKSL1 (MARCKS like 1)
- UBR3 (ubiquitin protein ligase E3 component n-recognin 3)
- PNPLA8 (patatin like domain 8, phospholipase A2)
- ANTKMT (adenine nucleotide translocase lysine methyltransferase)
- RMND5B (required for meiotic nuclear division 5 homolog B)
- CASZ1 (castor zinc finger 1)
- KDM3A (lysine demethylase 3A)
- HELZ2 (helicase with zinc finger 2)
- CEMIP2 (cell migration inducing hyaluronidase 2)
- TPRN (taperin)
- APPBP2 (amyloid beta precursor protein binding protein 2)
- TWSG1 (twisted gastrulation BMP signaling modulator 1)
- MIDN (midnolin)
- TMBIM6 (transmembrane BAX inhibitor motif containing 6)
- PMM1 (phosphomannomutase 1)
- ALAD (aminolevulinate dehydratase)
- TOR1AIP2 (torsin 1A interacting protein 2)
- DAAM1 (dishevelled associated activator of morphogenesis 1)
- GFPT2 (glutamine--fructose-6-phosphate transaminase 2)
- QSOX1 (quiescin sulfhydryl oxidase 1)
- ABCB4 (ATP binding cassette subfamily B member 4)
- RIC1 (RIC1 partner of RAB6A GEF complex)
- PKHD1L1 (PKHD1 like 1)

Low expression (100):
EREG CYP24A1 ADAM19 ELF3 TRIM46 NAV3 TFAP4 KLK7 SYTL3 MMACHC ODAD2 NRP1 TRIB1 TNS4 RCHY1 MEX3A WDR76 ZNF507 SERPINE1 SCNN1A PHF19 JADE2 KLK6 PIMREG DDR1
LTBP1 KCNN4 ELFN1 IFRD1 CCNA1 PLD6 NABP1 MT1F PDE4B ZNF114 ERRFI1 PLAU MMP14 TNS2 F3 HOXB8 LTBR CDCA7 PPRC1 SCARA3 IL27RA SBNO2 MCM10 NR1D1 HS6ST2
GPAT2 SLC38A5 AREG ARHGAP19 NAV2 ZNF169 ANKRD36 AZGP1 IRS1 RTN4RL2 ANO1 RNF145 LTBP3 TRAF5 CUEDC2 AKAP12 BARD1 M1AP TMEM200A ADGRG6 SEMA6B MYRF DCLRE1A ZFP36L1 CHST3
L3MBTL3 SEZ6L2 ZNF444 HS3ST1 RAD51AP1 RAI1 N4BP2L2 DNAH12 MKS1 CC2D2A SCD CEP41 RAB3IL1 OTUB2 CCDC14 NAGPA SLC2A3 CARD8 ALKBH4 NDRG2 CASP10 PBX2 KCTD15 NES PWWP3A
